Organism: Homo sapiens
Source: CM4AI KOLF21J CRISPRi Gene Perturbation Atlas, Harmonizome

Up-regulated genes (250):
TXN, TRIM7, DQX1, SUB1, SAMD9L, MEPE, RAD21L1, PSMA3, CIBAR2, LTF, VAX2, SLC39A10, SMCO1, FOXE3, CAPN9, LHX9, CCDC116, WAPL, NPHS2, IL36R, LAPTM4B, GBP3, MMP12, CAPN7, SMIM36,
CIMAP1B, SPATA31A1, GPR75, CYP4B1, FKBP1C, HAL, LUZP1, TEKT1, LOC124902694, PGM5, CHRND, POTEC, MRPS17, RPL27, C2CD4D, TEKT2, ABCG5, ERAS, HSPB6, DYNAP, TIGD3, LILRB3, CFAP206, SMIM17, RUMY4,
CCIN, MYH13, SPMAP1, H3C3, PPP1R3A, GNLY, RPL30, HNF1A, TMEM176A, HYOU1, KCNJ6, ANKS3, CD6, SEC31A, ADRA1D, GMFG, LAMP3, SP100, AGL, RIN1, OR2L2, OR6B1, PSMB2, MESP1, EDN1,
OLAH, PTRH1, CABCOCO1, GRAPL, SCGN, PFKP, TMEM9, NR1D2, PTGER4, SLC25A45, MRPL51, ITGB3, ADAMTSL4, POU2F3, PIWIL1, NPIPB11, FOXD1, PLPP4, DES, MACIR, DNAAF6, H3C13, CXCL2, HAUS4, TESPA1,
TMEM132C, PODNL1, SLITRK6, RAD51AP2, LRRC32, ANGPTL6, PXT1, ATP13A5, OTOA, GAGE10, DNMT3L, GLOD5, ACKR5, RTN4RL1, HUS1B, PCDHGA7, OOSP1, ELOA2, CH25H, OTUD6A, FAIM2, C1orf141, TNPO2, FETUB, PTP4A1,
RNASE2, KANK3, EPCIP, ADAM21, TM4SF1, AIDA, CAV1, DCP1B, MYO16, SPATA46, PHF20, MUC5B, RSPO3, DHRS9, CHRM4, LDHAL6B, SOHLH2, CLDN22, VSX1, OR10A3, COL28A1, HORMAD1, CHST13, BTG4, RAMP3,
PFN4, GOLGA8T, CCR10, GJB3, NDUFAB1, PRDX5, PSKH2, HABP4, GDPD4, HRH4, DNAJC2, WFDC11, RPL15, MAG, PAX4, NIM1K, AQP7B, SERPINE2, LMNTD1, LDHA, LEP, TAT, ZNF492, H1-6, TAGAP,
KCNA5, MAL2, FADS6, TLR6, CCNA1, HSPA14, CD177, TSPAN19, C1GALT1C1L, KLHL41, POU2AF1, LBP, SRCAP, GPR68, DDHD1, F2, C1orf185, ZNF852, AKR7A3, CXXC1, FABP12, NUPR1, EMC7, CDC20, CKM,
LOX, RP1, CATSPERQ, MFAP5, LRRIQ4, DCLK2, LOC124900192, TFF2, PCDHB11, C6orf58, SPON2, EEF1B2, EGFL6, RHOBTB1, SNRPF, CDC34, UNC5CL, SDR16C5, NT5C1B, WDR64, DNTT, KCTD19, CBLIF, FYB1, TAS2R13,
CXCL1, OR5H2, PAX5, TEX9, F2RL2, GSTT2B, FEV, IFNAR2, AKR1B1, FBXO6, TBC1D3B, MGP, KCNA7, MTLN, GARIN1A, RAD51AP1, HSD17B13, SLTM, SLC5A9, EXOC3L4, SELP, OR14A16, FERMT3, EPHA6, PDE6A

Silenced gene: TRIM65
